BRD-K94853155
Homo sapiens, Harmonizome dataset LINCS L1000 CMAP Chemical Perturbation Consensus Signatures

Set type: small molecule perturbation
Association: gene-small molecule associations by differential expression of gene following small molecule perturbation
Measurement: gene expression by L1000 assay

Increased expression (65):
PCK2, RPS4Y1, ADRB2, PSAT1, UPF3B, CHAC1, SLC7A1, YARS1, EPHX3, APOL6, PHGDH, LONP1, CLASP1, IPPK, SLC3A2, ZNF783, PRODH, TICAM1, ENO3, HOXC11, SLC6A9, TGM3, WHRN, SPRR2B, KRT34,
CHTOP, SLC1A5, ASNS, SLC39A2, MARS1, AEN, TBX21, SHMT2, CTPS1, XPOT, RAP2B, OGT, APTX, NXN, CHRM2, TMPRSS11D, TTC4, PKP1, PPP1R17, CBS, TIMELESS, ALG13, PHLDA3, FMO2, CRCT1,
LAG3, KLRD1, TUFT1, ZMAT4, TMEM268, UBAP2, MYOZ1, SULT2B1, TIMM44, CARS1, NUP58, NFX1, EIF4ENIF1, TOB1, VLDLR

Decreased expression (62):
HSPA8 ASPM CCNB1 CENPF ITGB6 UBE2C ALDOC SERGEF PBK HMMR TPX2 BPHL ITGA2 MYEF2 CCNB2 DAP TNFRSF11A CDKN3 S100A3 C5AR2 EPB41L2 SLC17A5 BCAP29 CYP7A1 ITPR2
S100A4 ZNF385D KIFBP CDCA3 TFPI NHERF2 CSNK2B POU1F1 EXOSC1 AURKB CBR3 CENPA CDC20 ZNF460 NIN CCDC181 SLC26A4 DDX1 PCOLCE2 ADD3 CGREF1 SEMA3D BUB1 GPER1 CDC42
SLC30A10 IL33 DSG2 FAM114A1 MAP3K7 KIF20A H1-5 TONSL IFNA2 ABCC9 RTEL1 ADRA1B
